Striatum Protein Module pM30 (Steelblue) PMID26900923
Mus musculus, Enrichr library HDSigDB Mouse 2021

Study: PMID:26900923
Set type: gene signatures collected for Huntington's disease research
Resource: https://www.hdinhd.org/

Genes (711):
Aagab, Aak1, Abcb7, Abcd3, Abcg2, Abhd10, Abhd17b, Abr, Acaca, Acad9, Acbd6, Acp2, Acsl1, Acsl4, Acsl5, Acsl6, Acss2, Actn4, Actr2, Adcy1, Adcy2, Adgrg1, Afdn, Agk, Aldh3a2,
Alg2, Amigo1, Ampd3, Amph, Anapc4, Anapc5, Ank2, Ap1m1, Ap1s2, Ap2s1, Ap3d1, Apaf1, Arf1, Arf4, Arf5, Arf6, Arfgef1, Arfgef2, Arhgap45, Arhgap5, Arhgef18, Arl1, Arl5a, Arl6ip5, Arl8a,
Arl8b, Armc8, Arpc2, Arpc5, Astn1, Atg7, Atl1, Atp1b3, Atp6ap1, Atp6v1c1, Atp6v1f, Atpaf2, Atxn10, Baiap2, Bcl11a, Bmpr1a, Bnip2, Borcs5, Braf, Brinp3, C1qbp, C1ql3, Cadm1, Cadps, Cadps2,
Calu, Camk1, Camk1d, Cand1, Canx, Casp3, Cat, Cbl, Ccdc47, Ccdc93, Ccnk, Ccser2, Cd34, Cd47, Cd99l2, Cdc27, Cdc42, Cdh13, Cdh2, Cdipt, Cds1, Cds2, Cept1, Chchd4, Chchd6,
Chm, Chordc1, Chrm1, Cisd1, Cisd2, Clasp2, Cldn10, Cldn11, Clip1, Clptm1, Clvs1, Cnnm1, Cnot1, Cntnap1, Commd10, Copa, Copb1, Copg2, Cox7a2, Cpe, Cplx3, Cpm, Cpne2, Cpt1a, Cpt1c,
Cr1l, Crk, Crkl, Cspg4, Cspg5, Ctnnbl1, Cul1, Cul2, Cul3, Cul4a, Cul4b, Cul5, Cyb5b, Cyb5r3, Cyfip1, Cyria, Dag1, Dcun1d1, Dcun1d4, Ddb1, Ddhd1, Ddrgk1, Ddx18, Ddx27, Degs1l,
Dhcr7, Dhrs7b, Dhx9, Dip2b, Dmxl2, Dnaja1, Dnajb11, Dnajb14, Dnajc13, Dnajc3, Dpp10, Dpp6, Dpp8, Drg1, Dync1h1, Dync2h1, Dyrk1a, Ecpas, Eea1, Efl1, Efr3b, Eftud2, Eif2b1, Eif2s2, Eif3a,
Eif3e, Eif3l, Eif3m, Eif4e, Eif4e2, Eif4g3, Elac2, Elmo2, Elp1, Emc4, Epg5, Eps15, Eps15l1, Ermp1, Ero1a, Esyt1, Etf1, Exoc3, Exoc4, Exoc5, Exoc6b, Fads6, Faf1, Faim, Farp1,
Fasn, Fbxo44, Fbxo6, Fbxo7, Fhit, Fkbp1b, Fmnl2, Fn1, Fnta, Foxj3, Fry, Gabrb1, Gabrg2, Gar1, Gba2, Gdap1l1, Gdpd1, Gemin4, Get3, Get4, Gfer, Gfm1, Gfus, Gga3, Ggps1,
Gna11, Gnai3, Gng12, Gng2, Gng3, Gng4, Golga1, Gopc, Gosr2, Gpalpp1, Gpm6a, Gpx7, Gramd1b, Gria2, Grik3, Grin1, Grm3, Grm7, Grn, Gstm2, Gtf2h1, Gtpbp4, Gucy1b1, Gykl1, Hccs,
Hcn1, Hdgf, Heatr3, Heatr5b, Hectd4, Hid1, Hnrnpa1, Hnrnpa2b1, Hnrnph1, Hnrnpl, Hnrnpul2, Hpcal1, Hpcal4, Hsdl1, Hspa4, Hspa4l, Huwe1, Iars2, Il18, Ilf2, Ip6k1, Ipo11, Ipo5, Ipo7, Ipo9,
Irf2bp2, Isyna1, Itfg1, Itm2c, Itsn1, Jph1, Jpt2, Kalrn, Kcnc2, Kctd13, Kctd6, Kifap3, Klc2, Klhdc4, Kpnb1, Lancl2, Lars2, Ldb1, Letm1, Lgals1, Lgi1, Lifr, Lipt1, Lman2, Lmo7,
Lrpap1, Lrpprc, Lrrc8a, Lrrtm2, Lta4h, Luc7l, Macf1, Mad2l1bp, Magi2, Map1a, Map4, Map9, Mapk9, Mapt, Marcks, Mark2, Mb21d2, Mcoln1, Meak7, Mepce, Mesd, Mgst1, Mgst3, Mia2, Micu3,
Mif4gd, Miga1, Mims1, Mlc1, Mlec, Mlycd, Mms19, Mob2, Mpc1, Mpc2, Mroh1, Mrpl38, Mrps10, Mrps17, Mrps2, Mrps25, Mrps6, Mrs2, Mta1, Mtch1, Mtch2, Mthfd1l, Mtmr14, Mtmr9, Mtor,
Mtpap, Mtrf1l, Mtx1, Myd88, Myh9, Myl12b, Myo1b, Naa10, Naa20, Naa35, Nae1, Nbea, Ncald, Ncam1, Ncbp1, Ncbp2, Ncdn, Nck1, Ncstn, Ndrg4, Ndufa9, Ndufb11b, Ndufv3, Necab3, Nek4,
Nemf, Nf1, Nipsnap3b, Nmt1, Nmt2, Nomo1, Nptx1, Nrbp2, Nsg1, Nsmaf, Nsmf, Nt5dc3, Ntng1, Nucb1, Nudc, Nudt2, Nup155, Nup160, Nup205, Nup210, Nup35, Nup43, Nup93, Oga, Ogdh,
Ogfr, Ogfrl1, Oscp1, Oxa1l, Oxsr1, P2ry12, Paf1, Palm, Pank2, Papss1, Paqr4, Parva, Parvb, Pcdh1, Pcdh9, Pcmtd1, Pcyox1l, Pdap1, Pde1a, Pde4dip, Pdf, Pdk2, Pdxdc1, Pes1, Pet100,
Pex5, Pgap1, Pgm2l1, Phyhipl, Pi4ka, Pi4kb, Picalm, Pigs, Pigt, Pik3c2b, Pik3r4, Pir, Pithd1, Pitpna, Pkig, Pls3, Plscr3, Plxdc2, Plxna1, Plxnb3, Pnpla8, Polr2c, Pomgnt2, Pon2, Ppfia2,
Ppib, Ppip5k2, Ppm1e, Ppp1r2, Ppp5c, Ppp6r3, Prep, Prex1, Prkab2, Prkag1, Prkce, Prmt1, Prmt5, Prpf8, Prrt2, Psap, Psip1, Psmd1, Psmd12, Psmd13, Psmd3, Psmd8, Psme4, Ptcd3, Ptp4a2,
Ptpn1, Ptpn9, Ptpra, Ptprj, Ptprz1, Rab11fip2, Rab12, Rab2a, Rab2b, Rab30, Rab39b, Rab3gap2, Rab40c, Rab43, Ralgapb, Ranbp2, Rap1a, Rapgef4, Rasa1, Rasgrp1, Rbbp4, Rbm22, Rcan3, Reep1, Reln,
Retreg2, Rheb, Rhot1, Ric8b, Rmnd1, Rnf121, Rogdi, Rpgr, Rpl4, Rpn2, Rps6ka2, Rps9, Rptor, Rsl1d1, Rtn1, Rtn3, Rtn4, Rtn4rl1, Ryr2, Safb, Samd8, Sar1a, Sar1b, Sash1, Sbf1,
Scamp5, Scn1a, Scn2a, Scn2b, Scn3b, Scn8a, Scrg1, Sdc3, Sdhc, Sdsl, Sec24c, Sec63, Sema4d, Senp7, Sf3b3, Sgsm1, Sgtb, Shroom2, Sipa1l1, Slc12a5, Slc16a1, Slc17a6, Slc1a2, Slc1a3, Slc1a4,
Slc22a17, Slc22a23, Slc24a2, Slc24a4, Slc25a1, Slc25a10, Slc25a11, Slc25a15, Slc25a51, Slc2a3, Slc38a2, Slc4a1, Slc4a10, Slc4a3, Slc5a3, Slc6a1, Slc6a17, Slc6a3, Slc7a14, Slc7a2, Slc7a8, Slk, Smcr8, Smim12, Smurf2,
Snap25, Snap47, Snap91, Sncb, Snrnp200, Snx14, Sod1, Sos1, Sp1, Spcs1, Spcs2, Spcs3, Spns1, Sppl2b, Srgap3, Srrm2, Ssbp1, Ssr1, St13, Stam, Stam2, Stk24, Stk39, Strada, Stt3a,
Stxbp5l, Sult4a1, Sumo3, Supv3l1, Syncrip, Syngr1, Synj1, Syp, Syt1, Syt7, Tbc1d17, Tbc1d24, Tbcb, Tbl1xr1, Tbrg4, Tceal3, Tcerg1, Tex264, Tfrc, Thoc1, Thoc2l, Thoc5, Timm44, Tktl1, Tle4,
Tm9sf2, Tm9sf4, Tmco1, Tmed5, Tmem65, Tmem68, Tmem87b, Tmlhe, Tmx2, Tmx3, Tnpo2, Tnpo3, Tomm7, Tox4, Tpmt, Trappc1, Trappc10, Trappc12, Trappc4, Trappc5, Trappc9, Trim23, Trpv2, Tsc1, Tsg101,
Tspan6, Tsr2, Ttc39c, Tubb6, Txnl4a, Ube2d1, Ube2f, Ube2k, Ube3b, Ube4b, Ubl3, Ubr4, Ubxn4, Ufsp2, Uqcc1, Uqcr10, Urm1, Usf1, Usp32, Usp35, Usp39, Usp7, Usp9x, Vac14, Vamp4,
Vcan, Vezt, Vps13a, Vps13c, Vps13d, Vps18, Vps25, Vps26a, Vps26b, Vps35, Vps35l, Vps39, Vps51, Vps8, Vsnl1, Wdfy3, Wdr11, Wdr44, Wdr45, Wdr48, Wdr7, Wdr82, Wnk1, Xpnpep1, Xpo1,
Xpo4, Xpo5, Xpo6, Xpot, Ykt6, Ythdc2, Zc3h18, Zc3h7b, Zcchc17, Zranb2, Zyg11b
